Mid-Secretory Endometrium Paired-Sample Cohort GSE106602 2
Homo sapiens, Enrichr library RNAseq Automatic GEO Signatures Human

Study: GSE106602
Set type: genes differentially expressed between conditions of a GEO RNA-seq study

Up-regulated or higher (250):
ABCA5, AC104534.3, ACTL10, AFG2B, AIDA, ALKAL2, AMN, AMZ2, ANAPC16, ANAPC4, ANKRD30BL, APOO, APTX, ARPC3, ARRDC4, ARV1, ATF7IP2, ATG16L1, ATP5F1C, ATP5F1E, ATP5IF1, ATP5ME, ATP5PD, ATP6V1G1, BBIP1,
BCO2, BEST4, BROX, BSCL2, BTNL9, C18ORF21, C18orf32, C1orf53, C2orf76, C4orf33, C9orf40, CBR3, CBR4, CCDC59, CCNH, CES4A, CFAP44, CHKA, CIB1, CITED4, CMC1, CNOT11, COA6, COMMD3, COX16,
COX17, COX5B, COX7A2L, COX7B, CRIPT, CTC-359D24.3, CWC15, DERL2, DGKD, DNAJC15, DUOXA1, DYNC2LI1, DYNLT2B, DYRK1A, EBAG9, ECHS1, ERCC5, ETFRF1, EVA1A, FAM156B, FDX1, FKBP3, FOLR1, FXYD4, GLRX2,
GMNN, GNAS, GNG11, GNG5, GPBP1, GTF2F2, H4C9, HDDC2, HEBP2, HES4, HES5, HMGN3, HOXB7, HSD17B3, IER3IP1, IFT20, IGSF9, IMMP1L, INO80C, JTB, KATNBL1, KCNE5, KGD4, KLHL31, KRT10,
LPAR2, LRP2BP, LRRC26, LUZP6, LYRM1, MAGEA11, MAPK1IP1L, MARK3, MEF2A, MEGF10, METTL23, MGST2, MOCS2, MRFAP1L1, MRPL18, MRPL40, MRPL48, MRPL58, MTERF3, MTIF3, MTRES1, MTRNR2L1, MTRNR2L11, MTRNR2L12, MTRNR2L8,
MTX2, NDUFA1, NDUFA5, NDUFV2, NEBL, NEK10, NFIB, NFS1, NMRAL1, NOX5, NR2F6, NSUN6, NUDT19, NUDT9, NXF3, OCIAD1, OFD1, OMA1, OR7E22P, OSER1, PAPOLA, PAX2, PELI2, PGBD2, PGRMC2,
PIGB, PLA2G4B, POU5F1B, PPCS, PRDM7, PRKRA, PSENEN, PSMA1, PSMD12, PSMD6, PSME3IP1, PSMG3, PYY2, RAD54B, RAMAC, RAMP2, RANBP17, RBM34, RBMXP4, RINT1, RIOX2, RNASET2, RP11-113D6.10, RP11-213G2.3, RP11-278C7.1,
RPL9P29, RWDD3, SAMD13, SAR1B, SAT1, SCG2, SCX, SETD6, SH3GLB2, SHISA8, SLC16A6, SLC25A17, SLC25A29, SLC25A33, SLC4A7, SLX4IP, SMIM10L1, SMIM30, SNRNP35, SPATA31G1, SPATA9, SPDYE15, SPDYE17, SPIN2B, SPINT3,
SRP14, ST3GAL6, STRBP, STX19, SUGT1, SYNJ2BP-COX16, TAF11, TATDN3, TDRD3, TEKT4, TERF2IP, TESMIN, THAP9, THEM4, THOC7, TM7SF2, TMEM144, TMEM160, TMEM260, TMSB4X, TMT1A, TNNC1, TP53I3, TPRKB, TRAPPC2,
TRAPPC6B, TRPM6, TTC13, TXNL4A, UBE2D2, UBE2D4, UCK2, UQCRB, URGCP, VEGFC, VMA21, VPS8, WDR13, WHRN, YY1, ZACN, ZDHHC11, ZNF121, ZNF140, ZNF18, ZNF23, ZNF433, ZNF443, ZNF652, ZNF833P

Down-regulated or lower (250):
ABR, AC010642.2, AC141586.5, ADAR, AGRN, AL034550.1, AMDHD2, ANKFY1, ANKRD18EP, ANKRD52, ARHGEF11, ASB1, ATF7, ATG2A, ATRN, BAZ2A, BBS1, BCL2L2, BCL2L2-PABPN1, BCL9L, BRPF3, CAD, CARM1, CASC3, CBL,
CCDC142, CDC42BPB, CDC42EP4, CDK12, CICP16, CIZ1, CLSTN1, CMTM1, CMTR1, CNOT1, CREBBP, CTC-281F24.5, CTD-2583A14.10, CTDSP2, CTDSPL, CTNS, CYP2D8P, DCAF7, DCP1A, DCTN1, DCTN5, DDB1, DHX38, DHX8, DHX9,
DIO3, DMWD, DPY19L2P3, DUSP16, DUSP8P5, DYNLL2, EEF1A1P5, EP300, EPHB4, ERC1, EVC, EXOC7, FBXL18, FGD5P1, FLCN, FOXK1, FOXO3B, GBF1, GEMIN4, GFOD3P, GNL3L, GOSR2, GTF2I, GTPBP1, H6PD,
HCFC1, HCG9P5, HERC2, HIF1AN, HNRNPUL2-BSCL2, HUNK, HUWE1, IGF2R, INO80, INTS1, IP6K1, IRS1, KAT6A, KAT7, KCP, KDM5C, KIF1C, KLHL36, KMT2D, LA16C-431H6.6, LLGL1, LRP1, LRP5, LRRC3, LUZP1,
MADD, MAML1, MAN1B1, MAP4, MAPKBP1, MDC1, MECP2, MED1, MED22, MED28, MEGF8, MEIS3P1, MFAP3, MIDEAS, MINDY1, MINK1, MLLT11, MMP14, MMP24, MPRIP, MRPS31P4, MTCL2, MYH9, MYO1E, NCOR2,
NDST2, NEO1, NEURL2, NFKB1, NOP9, NOTCH2, NUDT4B, NUDT4P2, NUP62, OR13E1P, OR2C3, PARP1, PCDHAC2, PCDHGA9, PCDHGB5, PCDHGB7, PCNX3, PI4KA, PJA1, PLD2, PLEKHM3, PLIN3, POLR2A, POM121, POM121C,
POMK, PPARA, PPM1F, PRPF8, PRRC2A, PRRC2B, PRX, PSAP, PTPN14, RAB5C, RAVER1, RBFOX2, RBM14-RBM4, RBM33, RERE, RGP1, RHOF, RIMS3, RNASEH1, RP11-235E17.2, RP11-274B21.1, RP11-315D16.2, RP11-411B6.6, RP11-449H3.3, RP11-603B24.2,
RP11-667M19.9, RP11-73B2.6, RP11-958N24.1, RP4-631H13.6, RPL18AP7, RPL23AP53, RTL6, SEC16A, SELENON, SEMA4G, SETD1B, SF3A1, SF3B3, SIN3A, SMARCC2, SMC1A, SMCR8, SMYD4, SNAP47, SNRNP200, SNX12, SNX33, SOCS7, SPECC1L, SRCAP,
SSH1, STAG3L2, STAG3L3, SYNE1, TAF1, TAOK2, TBC1D14, TBC1D2B, TCAF1P1, TCF20, TCP11L1, TECPR2, THTPA, TIRAP, TLN1, TNS3, TOR4A, TRRAP, TSPAN9, TSSK4, TSSK5P, UBN1, UNKL, USP19, USP32,
USP36, VAV2, VHL, WASH5P, XPO7, XRN2, YEATS2, YLPM1, ZBTB39, ZBTB45P2, ZBTB47, ZC3H18, ZC3H7B, ZC3HAV1L, ZFP41, ZFYVE26, ZNF324, ZNF407, ZNF512B, ZNF526, ZNF573, ZNF592, ZNF609, ZNF71, ZNF740
